Gene list: CPC018 A375 6H-BRD-K06817181-10.0
Species: Homo sapiens
Database: Enrichr library LINCS L1000 Chem Pert
Set type: genes differentially expressed after treatment with a drug or compound
Resource: https://clue.io/

Up-regulated or higher (19):
- CPNE6 (copine 6)
- ALOX5AP (arachidonate 5-lipoxygenase activating protein)
- ANK2 (ankyrin 2)
- ACSL5 (acyl-CoA synthetase long chain family member 5)
- NRF1 (nuclear respiratory factor 1)
- ALDOB (aldolase, fructose-bisphosphate B)
- PTK2B (protein tyrosine kinase 2 beta)
- SMC1A (structural maintenance of chromosomes 1A)
- EP300 (EP300 lysine acetyltransferase)
- C6orf62 (chromosome 6 open reading frame 62)
- AASS (aminoadipate-semialdehyde synthase)
- CLN3 (CLN3 lysosomal/endosomal transmembrane protein, battenin)
- ERLIN1 (ER lipid raft associated 1)
- SYNGR3 (synaptogyrin 3)
- IGFALS (insulin like growth factor binding protein acid labile subunit)
- CEP97 (centrosomal protein 97)
- AHCYL2 (adenosylhomocysteinase like 2)
- CDHR1 (cadherin related family member 1)
- APOE (apolipoprotein E)

Down-regulated or lower (9):
BEND5 DAXX DDR2 DKFZP547G183 DSN1 ERLIN1 H3C11 PIGF TDRD3
